# CRCGN015_MCF10A_48H:F19

Organism: Homo sapiens
Source: Harmonizome dataset Carcinogenome Chemical Perturbation Carcinogenicity Signatures
Set type: small molecule perturbation
Association: gene-small molecule perturbation associations by differential expression of gene following small molecule perturbation
Measurement: gene expression by L1000 assay

caffeic-acid 98.44 um perturbation at 48 h in MCF10A (Carcinogenome)

Increased expression (21):
- PRMT3 (protein arginine methyltransferase 3)
- MAP4K4 (mitogen-activated protein kinase kinase kinase kinase 4)
- PDZD8 (PDZ domain containing 8)
- WRN (WRN RecQ like helicase)
- SPDL1 (spindle apparatus coiled-coil protein 1)
- PAF1 (PAF1 component of Paf1/RNA polymerase II complex)
- LUC7L2 (LUC7 like 2, pre-mRNA splicing factor)
- DDX42 (DEAD-box helicase 42)
- TCERG1 (transcription elongation regulator 1)
- PARP1 (poly(ADP-ribose) polymerase 1)
- CHRNA5 (cholinergic receptor nicotinic alpha 5 subunit)
- HJURP (Holliday junction recognition protein)
- LARP1 (La ribonucleoprotein 1, translational regulator)
- ADNP (activity dependent neuroprotector homeobox)
- PDHA1 (pyruvate dehydrogenase E1 subunit alpha 1)
- DLK1 (delta like non-canonical Notch ligand 1)
- NUP107 (nucleoporin 107)
- PIGB (phosphatidylinositol glycan anchor biosynthesis class B)
- TSEN2 (tRNA splicing endonuclease subunit 2)
- CAND1 (cullin associated and neddylation dissociated 1)
- SESN1 (sestrin 1)

Decreased expression (27):
YME1L1, MSMO1, S100A8, LOC124907782, ABI1, KRT14, WDR37, IFRD2, DUSP14, CSRP2, PRPF18, PHF11, OAT, CTSO, MVP, SLC35A1, HDHD3, GLRX, GLOD4, PRR15L, ACTR1B, MT2A, CTSD, PSME2, PKP1,
DHRS1, CREG1
